# Mebendazole-714 mg/kg in Corn Oil-Rat-Liver-3d

Organism: Rattus norvegicus
Source: Enrichr library DrugMatrix
Set type: genes differentially expressed in rat or human cells and tissues after a compound
Resource: https://ntp.niehs.nih.gov/drugmatrix/

Up-regulated or higher (273):
Rbis, Isca2, Psma5, Rpl39, Mrpl43, Glmp, Psma6, Ttc1, Prxl2b, Comt, Tmcc2, Ddx27, Cul3, Cyp51, Ndufb8, F10, Psmb10, Tmem135, Cideb, Gsta3, Gdi2, Atp6v1c1, Hspa5, Gbe1, Rbm39,
Depp1, Ldhal1, Ankrd13c, Fam89b, Gch1, Ppcs, Rpl6, Txn1, Pts, Rras2, Tgoln2, Hibadh, Hmgb1, Selenoh, Rps10, Psmd4, LOC690768, Rbm8a, Vps51, Fam162a, Pdcd6ip, Pdcd2, Etfb, Hrg, Ssr3,
Notch2, Pfkfb1, Tmem208, Manf, RT1-Da, Ppp1ca, Rarres2, Lyz2, RGD1561181, Clta, Cd63, Camta2, Tmed7, Tsku, Ndufa5, Nudt4, Psmb4, Gart, Acadvl, Selenop, Eef2, Arhgef7, Sult1a1, C2, Chpt1,
Aif1, Rpl35a, Psmd3, Fads2, Nme1, Ubl3, Atp5f1a, Ifi35, Uqcrc2, Rps7-ps20, Sod2, Wbp2, Rnf5, C1s, Prdx1, Camk1, Nit1, Tubb4b, Uqcrh, Nae1, Slc35b3, Prph, Ddx21, Alas1, Atp5f1c,
Kat2b, Ndufaf8, Slc25a20, Cyp1a2, Arf4, Rexo2, Emc3, Rock2, Gpnmb, Tmem150a, Psma4, Cdo1, Gk, Rps19, Aadat, Sec23b, Mrpl53, Man1a1, Ube2g2, Rps20, Cd74, Sarnp, Yipf1, Sub1, C9,
Mrpl17, Sert1, Eef1b2, Golga4, Use1, Bsg, Cox7b, Btf3l4, Apoa5, Mapk14, Son, Smad5, RGD1565157, Tmem248, Mrpl32, Ube2l6, Dnaja2, Eif2s2, Rps11, Pggt1b, Cyp3a18, Zfp354a, Psme2, Fabp1, Erap1,
Ccl6, Psma2, Sdf4, Sfr1, Tbca, Timm10, Amfr, Rida, Ndufa3, Map2k5, Nudt21, Aldh6a1, Tm9sf2, Smpdl3a, Lrp1, Msrb1, L3hypdh, Hmgcs1, Plac8, Ndufs2, Pxmp2, Srsf11, Cdh1, Tspan31, Ssr2,
RGD1309362, Pgap6, Decr1, Dexi, Serpina3n, Stt3b, Fetub, Atp6v1f, Fndc3a, RT1-DMb, Wdr36, Apoc1, Glod5, LOC100910973, Cxcl10, Irf1, Nme2, Eif2s1, Rab5if, Hsd17b10, Creld2, Tmem176a, Mrps14, Mgst1, Atp5pb,
Stat2, Acadl, Cstb, Luc7l2, Lipc, Mrps35, Psmc1, Bola1, Atg101, Atp5mf, Canx, Tmem205, Rps8, Apoa1, Dpys, Psmb9, Tap1, Psenen, Bnip3l, C4bpa, Glod4, Amacr, Ilk, Kdelr2, Rpl32,
Ca3, Atp5mc3, Stat1, Cox7a2l, Lamtor2, Pyroxd2, Osbpl9, Usp7, Rps5, Serpina10, Pcbp1, Sar1b, Acaa2, Adra1b, Rpsa, Popdc2, Nap1l4, Il18, Cyp7a1, Spp2, Washc3, Scp2, Ppa1, Grpel1, Rmdn3,
Atp5f1d, Mrps28, Serping1, Mtx2, Nlgn2, Mrps16, Cavin3, Apol9a, Mlycd, Fkbp11, Hspe1, Usp14, Rbp1, C3, Ak2, Inpp5b, Pck1, Arl8b, Hmg20b, Cdc50a, Nrep, Ybx3, Mdh2

Down-regulated or lower (327):
Cd14, Pgam1, Htra1, Vkorc1, Pklr, Dab2ip, Cyp2f4, Ppp1r3c, Cycs, Osgin1, Adh1c, Pah, Slc6a13, Gc, Fmo1, Dio1, Prelid1, LOC120101643, Pccb, Swi5, Psmd11, Ftcd, Tpcn1, Pitpnb, Avpr1a,
Slc38a3, Psme1, Asgr1, Txnip, Fos, Serpini2, Pkig, Sult1e1, Cpn1, Mst1, Dcxr, Tln2, Klf6, Fmo5, Sdc2, Gstm1, Hp, Fbp1, Csrp1, Sod1, Ntmt1, Creg1, Rab29, Pigr, Tm4sf4,
Cyp2a2, Ier2, Timm13, Cfi, Atp5mc1, Ca5a, Apcs, C4bpb, Tfam, Rdh7, Srd5a1, Macrod1, Hprt1, G0s2, Sec11a, C1qa, Acadm, Ap2m1, Slco2b1, Cops4, Pecr, Serpina3m, Adtrp, Hpn, Dgat2,
Fh, Ugdh, Nedd8, Slc27a2, Urah, Shfl, Dapk1, Sult2a1, Gjb1, Slc10a1, Zfp36l1, Psmd2, Mcee, Jtb, Babam2, Sc5d, Foxa2, Hmga2, Apoe, Ebp, Fah, Ppm1b, Urod, Pmvk, Ccdc80,
Serf2, Pdia5, Mat1a, Tprg1l, Cyp4f6, Atp1b1, Mrps7, Lamp1, Lamtor1, Gldc, Acy1, Perp, Lamtor4, Mrfap1, G6pc1, Cyp2c22, Lsr, Cdip1, Rdh10, Serpind1, Apoa2, Fads1, Pdia4, Katnbl1, Hal,
Ddc, Pemt, C13h1orf115, Atp5mc2, Fasn, Smpd1, Arpin, Hsd17b6, Tat, Wdr83os, Hao2, Pgrmc1, HSD3B, Ctsc, Acox2, Pgap2, Retsat, Manba, Dpp4, Arf5, Furin, Echs1, Mrps24, Slc25a3, Nr0b2,
Plg, Thnsl2, Gck, Alcam, Crat, Uso1, Crb3, Dusp3, Cbs, Il1rap, Cox5a, Ndufb10, Ang, Hsd17b2, Cisd3, Gnmt, Magt1, Adamtsl4, Tent2, Fahd2a, Slc22a7, Dmgdh, Serpina3c, Tacr1, Azgp1,
Sft2d2, Rack1, Gstp1, Vdac2, Rps3a, Ephx2, Serp1, Net1, Bri3, Abhd14b, Slc37a4, Sgta, Otc, Csad, Sparc, Sephs2, Clpx, Acsm2, C1qc, Golga7, Rps17, Ces1c, Gnpnat1, Rps15, Abcb11,
Fcgrt, Ghdc, Vtn, Slc2a2, Abcb6, Gsta2, Upb1, Abcc6, Ces1e, Stap2, Helz2, Akr1a1, Vrk3, Kcna2, RGD1564906, Rcbtb2, Phb2, Acads, Akr1c14, F5, P4hb, Mrps5, Gadd45a, Cpb2, Maob,
Npc2, Bkgd, Kynu, Tst, Atf3, Abcc2, Arap1, Shmt2, Fcna, Alad, Ahcy, Gda, SULT1C1, Phpt1, Prodh2, Btg2, Hadh, Sltm, Tcp1, Cpq, Mtarc2, Mpst, Dram2, Klkb1, Comtd1,
Haao, Cyp2e1, Ifngr1, Dhtkd1, Plk2, Tsc22d1, Hacd2, Mrpl41, Stac3, Ndufb11, Orm1, Agxt2, Acsl4, Cyb5a, Khk, Hsd3b7, Ccdc126, Pttg1ip, Cyp2c6, Prdx4, Ak3, Cth, Psmg1, Pkdcc, Tpt1,
Bckdhb, Alb, Reln, Sdcbp, Insig2, Rpl12, Pon1, Sec11c, Copz1, Srsf5, Plpp3, Selenbp1, Jun, Gnai3, Nit2, Adipor2, Ibsp, Gckr, Ugt2b15, Ywhah, Pgk1, Prlr, C17h6orf62-ps1, Ctdsp1, Clec4f,
Gamt, Zfp36, Nsdhl, Inhbe, Nedd4, Mogs, CES5, Acaa1b, Acox1, Acsl1, Enpp2, Ephx1, Calm2, Samm50, Suclg1, Rpl10, St3gal6, Npm1, Akr1d1, Aldh3a2, Cyp2c11, Snrnp25, Serpina11, Abi1, H1f0,
Mtarc1, Micos10
